# CPC006 SKMEL28 6H-mw-a1-12-10.0

Organism: Homo sapiens
Source: Enrichr library LINCS L1000 Chem Pert
Set type: genes differentially expressed after treatment with a drug or compound
Resource: https://clue.io/

Up-regulated or higher (70):
ABR, ACSF2, ANGEL2, APMAP, ARHGAP19, ATP5F1D, ATP6V0A1, BCLAF1, BMAL1, C6orf62, CALU, CALY, CBLB, CDC14B, CPOX, DTNA, ENPP1, FOXM1, H2BC8, HAVCR1, HLA-DRA, HUNK, HUS1, IDH3A, IGHM,
IGHMBP2, IL6ST, ITPK1, KAT8, KATNA1, KDM4C, KERA, KRIT1, LAMP2, LILRA6, LRTM1, MAGI1, MPP3, NOX4, NPAS2, NR4A3, NT5C, NTRK2, OGT, P2RY14, P2RY2, PPIA, PRR14, PRR16, PSMD10,
PTPRC, RBCK1, RGS9, RRN3P1, STK38, SULT1E1, TAOK2, TAPBPL, TBC1D1, TCF3, TCP10L, TFCP2, TMPRSS11D, TRAM2, UCP3, ULK2, WASHC3, WSB1, ZNF274, ZNF646

Down-regulated or lower (112):
ADAM2 ADI1 ADO ADSS2 AIMP2 AK2 AKR1C1 AKR7A2 APRT ARHGAP25 ARHGAP28 ASAP3 ASGR2 ASPH ATXN7L1 BABAM2 BBIP1 BCAP29 BECN1 BHLHE40 BIRC2 BLVRA BOP1 BTRC BUB1
CA12 CA4 CACNB1 CALM1 CAPN1 CASP1 CCDC121 CCDC33 CCDC40 CD58 CD6 CDC5L CDH10 CDK5RAP3 CEBPE CEP68 CHEK2 CHKA CHPT1 CHRNA3 CLDN7 CLU CNTN5 COG7 COMT
CPNE6 CREBBP CRYZL1 CTNNA1 CUL4B CXCR3 CYP20A1 CYP2A7 CYP2C9 DCT DDX3Y DHRS7 DLGAP1 DRAP1 DYRK1B EIF1B EIF2B3 ENSA ERBB3 EXOC7 F10 F2RL2 FAM131B FOXG1 FOXO4
FYN GPR18 GPR88 GRIN1 GSDME GYPA HADHB HAT1 HDAC6 HGFAC IFNA2 IQGAP1 KAT6A LAGE3 LINC00574 LYRM1 MAMLD1 MIA2 NAXD OXA1L PGAP4 PGM1 PIK3R4 PPAT PPP2R3C
RAB21 REX1BD RHOV SLC35F6 SMIM8 SPAG4 SUV39H1 TBP TFDP1 TNFRSF4 WDTC1 ZNF813
